# clindamycin-1373

Organism: Homo sapiens
Source: Harmonizome dataset CMAP Signatures of Differentially Expressed Genes for Small Molecules
Set type: small molecule perturbation
Association: gene-small molecule associations by differential expression of gene following small molecule perturbation
Measurement: gene expression by microarray

Increased expression (96):
- ADRA2B (adrenoceptor alpha 2B)
- AGPAT2 (1-acylglycerol-3-phosphate O-acyltransferase 2)
- RET (ret proto-oncogene)
- IGHA1 (immunoglobulin heavy constant alpha 1)
- FOXC1 (forkhead box C1)
- SLC67A1-AS (SLC67A1 antisense RNA)
- CAMKV (CaM kinase like vesicle associated)
- UBQLN4 (ubiquilin 4)
- TRAPPC14 (trafficking protein particle complex subunit 14)
- HOXB5 (homeobox B5)
- OR2H2 (olfactory receptor family 2 subfamily H member 2)
- CACNA1A (calcium voltage-gated channel subunit alpha1 A)
- KCNJ5 (potassium inwardly rectifying channel subfamily J member 5)
- HNF1A (HNF1 homeobox A)
- AGRN (agrin)
- HOXC4 (homeobox C4)
- TRIM29 (tripartite motif containing 29)
- HAMP (hepcidin antimicrobial peptide)
- DLGAP4 (DLG associated protein 4)
- FCGRT (Fc gamma receptor and transporter)
- ZNF444 (zinc finger protein 444)
- SLC39A2 (solute carrier family 39 member 2)
- GIPC1 (GIPC PDZ domain containing family member 1)
- MOB3B (MOB kinase activator 3B)
- TYR (tyrosinase)
- SH2B1 (SH2B adaptor protein 1)
- PLCG1 (phospholipase C gamma 1)
- CNTFR (ciliary neurotrophic factor receptor)
- GAP43 (growth associated protein 43)
- PRLH (prolactin releasing hormone)
- COMT (catechol-O-methyltransferase)
- CPM (carboxypeptidase M)
- VIPR2 (vasoactive intestinal peptide receptor 2)
- DNAH7 (dynein axonemal heavy chain 7)
- RRP1B (ribosomal RNA processing 1B)
- FGFR1 (fibroblast growth factor receptor 1)
- TBX1 (T-box transcription factor 1)
- CORT (cortistatin)
- MUC5AC (mucin 5AC, oligomeric mucus/gel-forming)
- PTN (pleiotrophin)
- NIPAL2 (NIPA like domain containing 2)
- PRODH2 (proline dehydrogenase 2)
- CLCF1 (cardiotrophin like cytokine factor 1)
- ACSBG2 (acyl-CoA synthetase bubblegum family member 2)
- RAB2A (RAB2A, member RAS oncogene family)
- HOXB1 (homeobox B1)
- TMCC2 (transmembrane and coiled-coil domain family 2)
- PRB3 (proline rich protein BstNI subfamily 3)
- CDH6 (cadherin 6)
- IQCC (IQ motif containing C)
- TMEM212 (transmembrane protein 212)
- TMT1A (thiol methyltransferase 1A)
- BIRC7 (baculoviral IAP repeat containing 7)
- DUSP26 (dual specificity phosphatase 26)
- ZFHX2 (zinc finger homeobox 2)
- FGF4 (fibroblast growth factor 4)
- ROBO4 (roundabout guidance receptor 4)
- SLC12A4 (solute carrier family 12 member 4)
- COL18A1 (collagen type XVIII alpha 1 chain)
- ECE1 (endothelin converting enzyme 1)
- ALX3 (ALX homeobox 3)
- GNAO1 (G protein subunit alpha o1)
- PLD2 (phospholipase D2)
- AP4S1 (adaptor related protein complex 4 subunit sigma 1)
- TAF1 (TATA-box binding protein associated factor 1)
- POMT2 (protein O-mannosyltransferase 2)
- SAMD14 (sterile alpha motif domain containing 14)
- SCN5A (sodium voltage-gated channel alpha subunit 5)
- PRB1 (proline rich protein BstNI subfamily 1)
- VGF (VGF nerve growth factor inducible)
- MYL6 (myosin light chain 6)
- DNAJC4 (DnaJ heat shock protein family (Hsp40) member C4)
- CACNA1S (calcium voltage-gated channel subunit alpha1 S)
- PHLDB1 (pleckstrin homology like domain family B member 1)
- TNK2 (tyrosine kinase non receptor 2)
- TUT1 (terminal uridylyl transferase 1, U6 snRNA-specific)
- LIMS2 (LIM zinc finger domain containing 2)
- CPNE7 (copine 7)
- NCR2 (natural cytotoxicity triggering receptor 2)
- GJB1 (gap junction protein beta 1)
- MYF6 (myogenic factor 6)
- ANKRD12 (ankyrin repeat domain 12)
- OMG (oligodendrocyte myelin glycoprotein)
- GIT1 (GIT ArfGAP 1)
- WFDC8 (WAP four-disulfide core domain 8)
- RPL7 (ribosomal protein L7)
- KIF25 (kinesin family member 25)
- KIR2DL5A (killer cell immunoglobulin like receptor, two Ig domains and long cytoplasmic tail 5A)
- PPFIA1 (PPFI scaffold protein A1)
- ING1 (inhibitor of growth family member 1)
- RAMP1 (receptor activity modifying protein 1)
- CLTA (clathrin light chain A)
- PPARA (peroxisome proliferator activated receptor alpha)
- SPDEF (SAM pointed domain containing ETS transcription factor)
- MRC2 (mannose receptor C-type 2)
- UBTD1 (ubiquitin domain containing 1)

Decreased expression (100):
- CCNL2 (cyclin L2)
- SCNM1 (sodium channel modifier 1)
- MRPS2 (mitochondrial ribosomal protein S2)
- VPS28 (VPS28 subunit of ESCRT-I)
- NRBP1 (nuclear receptor binding protein 1)
- NVL (nuclear VCP like)
- COG7 (component of oligomeric golgi complex 7)
- PIGN (phosphatidylinositol glycan anchor biosynthesis class N)
- TMEM184B (transmembrane protein 184B)
- TGFBRAP1 (transforming growth factor beta receptor associated protein 1)
- MCRS1 (microspherule protein 1)
- RAB4B (RAB4B, member RAS oncogene family)
- ERCC2 (ERCC excision repair 2, TFIIH core complex helicase subunit)
- PPIEL (peptidylprolyl isomerase E like (pseudogene))
- PSMB8 (proteasome 20S subunit beta 8)
- DCXR (dicarbonyl and L-xylulose reductase)
- USP39 (ubiquitin specific peptidase 39)
- ASH2L (ASH2 like, histone lysine methyltransferase complex subunit)
- VILL (villin like)
- APOC2 (apolipoprotein C2)
- TRAPPC12 (trafficking protein particle complex subunit 12)
- ORC1 (origin recognition complex subunit 1)
- MTG1 (mitochondrial ribosome associated GTPase 1)
- RBM10 (RNA binding motif protein 10)
- ABT1 (activator of basal transcription 1)
- SAC3D1 (SAC3 domain containing 1)
- VPS52 (VPS52 subunit of GARP complex)
- CDCA3 (cell division cycle associated 3)
- PSMD8 (proteasome 26S subunit, non-ATPase 8)
- SGTA (small glutamine rich tetratricopeptide repeat co-chaperone alpha)
- CTDP1 (CTD phosphatase 1)
- VPS37B (VPS37B subunit of ESCRT-I)
- NADSYN1 (NAD synthetase 1)
- DECR2 (2,4-dienoyl-CoA reductase 2)
- SNX6 (sorting nexin 6)
- ANKRD40 (ankyrin repeat domain 40)
- PIP4K2C (phosphatidylinositol-5-phosphate 4-kinase type 2 gamma)
- MYLIP (myosin regulatory light chain interacting protein)
- NSUN5P1 (NSUN5 pseudogene 1)
- TMEM106C (transmembrane protein 106C)
- MGMT (O-6-methylguanine-DNA methyltransferase)
- WDR6 (WD repeat domain 6)
- KEAP1 (kelch like ECH associated protein 1)
- GALE (UDP-galactose-4-epimerase)
- TEX264 (testis expressed 264, ER-phagy receptor)
- GOLPH3L (golgi phosphoprotein 3 like)
- DYRK4 (dual specificity tyrosine phosphorylation regulated kinase 4)
- DPF2 (double PHD fingers 2)
- GBA1LP (glucosylceramidase beta 1 like, pseudogene)
- GOLGA3 (golgin A3)
- GTF3C4 (general transcription factor IIIC subunit 4)
- PCTP (phosphatidylcholine transfer protein)
- TARS2 (threonyl-tRNA synthetase 2, mitochondrial)
- SIAH2 (siah E3 ubiquitin protein ligase 2)
- MSRB1 (methionine sulfoxide reductase B1)
- DHX8 (DEAH-box helicase 8)
- ADAM15 (ADAM metallopeptidase domain 15)
- AVEN (apoptosis and caspase activation inhibitor)
- CSTPP1 (centriolar satellite-associated tubulin polyglutamylase complex regulator 1)
- H1-10 (H1.10 linker histone)
- WDR19 (WD repeat domain 19)
- CDCA8 (cell division cycle associated 8)
- FZD2 (frizzled class receptor 2)
- BYSL (bystin like)
- MPV17 (mitochondrial inner membrane protein MPV17)
- LINC00339 (long independently transcribed non-coding RNA 339)
- EMC9 (ER membrane protein complex subunit 9)
- JUNB (JunB proto-oncogene, AP-1 transcription factor subunit)
- PGS1 (phosphatidylglycerophosphate synthase 1)
- TRMT2A (tRNA methyltransferase 2A)
- ASTE1 (asteroid structure-specific endonuclease 1)
- KLHL21 (kelch like family member 21)
- SLC25A28 (solute carrier family 25 member 28)
- OGDH (oxoglutarate dehydrogenase)
- TXLNA (taxilin alpha)
- TRNAU1AP (tRNA selenocysteine 1 associated protein 1)
- PTOV1 (PTOV1 extended AT-hook containing adaptor protein)
- LPCAT1 (lysophosphatidylcholine acyltransferase 1)
- PTPRCAP (protein tyrosine phosphatase receptor type C associated protein)
- PPP4C (protein phosphatase 4 catalytic subunit)
- ITFG1 (integrin alpha FG-GAP repeat containing 1)
- BIN2 (bridging integrator 2)
- MMACHC (metabolism of cobalamin associated C)
- RABEPK (Rab9 effector protein with kelch motifs)
- SLC3A2 (solute carrier family 3 member 2)
- PIN1 (peptidylprolyl cis/trans isomerase, NIMA-interacting 1)
- RASSF1 (Ras association domain family member 1)
- ARL4A (ARF like GTPase 4A)
- MPG (N-methylpurine DNA glycosylase)
- JOSD1 (Josephin domain containing 1)
- WASHC3 (WASH complex subunit 3)
- BST1 (bone marrow stromal cell antigen 1)
- FKTN (fukutin)
- UBE2M (ubiquitin conjugating enzyme E2 M)
- SMG9 (SMG9 nonsense mediated mRNA decay factor)
- SNX17 (sorting nexin 17)
- IFITM3 (interferon induced transmembrane protein 3)
- TST (thiosulfate sulfurtransferase)
- COMMD9 (COMM domain containing 9)
- NAGK (N-acetylglucosamine kinase)
